# CPC013 MCF7 6H-np-010914-10.0

Organism: Homo sapiens
Source: Enrichr library LINCS L1000 Chem Pert
Set type: genes differentially expressed after treatment with a drug or compound
Resource: https://clue.io/

Up-regulated or higher (66):
ABI2 ABR ADCYAP1 ADK ADSL AGK AHCYL2 AKAP13 ANK1 ANK2 ANXA2P2 ATXN2L BIRC2 CALD1 CALU CAPN10 CAV2 CCND2 CCT6A CFAP68 CFH COPS8 COQ8A CRYZ CTTN
CUL5 DACT1 DPY19L2P2 EDA EI24 ENTREP3 ERG28 EXD3 FBXO11 FOXM1 GJD2 GNA15 GPER1 H3C3 HERC5 HIGD1B HIP1R IDUA KLF9 KLHL26 L1CAM LGALS8 MAP2K2 MEIS3P1 MOG
MTMR7 NBR1 NCR3 NRXN2 P2RY13 PDLIM2 PRR14 RAC2 RAD50 RETSAT SMNDC1 TAF1A TLCD3A TMCO1 ZNF821 ZNF83

Down-regulated or lower (48):
L1TD1, DYRK1B, PNKP, ALOX5, DIAPH2-AS1, KXD1, EXOSC5, AKR1B1, RAB15, CPNE6, KLHL21, BZW1, HSPH1, NFE2L2, TIMM9, CYLD, ADAMTS8, ZNF586, ATG4B, RFC2, DEPDC5, HK3, NIPSNAP2, CDK17, APBA2,
AP1M2, DAP, COL11A2, GRN, CPOX, BSPRY, HNRNPAB, EED, IGFBP1, COL18A1, MELK, APOOL, HLTF, ANKRD36BP2, CAPRIN2, GRM2, L1CAM, UBE3C, NTRK2, FNBP1, NREP, SPDL1, HLA-B
